Organism: Homo sapiens
Source: Harmonizome dataset NIBR DRUG-seq U2OS MoA Box Gene Expression Profiles
Set type: drug perturbation
Association: gene-drug perturbation associations by differential expression of gene following drug perturbation
Measurement: gene expression by RNA-seq

Increased expression (11):
- BUD31 (BUD31 spliceosome associated protein)
- NONO (non-POU domain containing octamer binding)
- FBXW5 (F-box and WD repeat domain containing 5)
- MTLN (mitoregulin)
- PPDPF (pancreatic progenitor cell differentiation and proliferation factor)
- DAD1 (defender against cell death 1)
- RPLP0 (ribosomal protein lateral stalk subunit P0)
- PSMD12 (proteasome 26S subunit, non-ATPase 12)
- BMPER (BMP binding endothelial regulator)
- RPL35A (ribosomal protein L35a)
- MT1E (metallothionein 1E)

Decreased expression (19):
ZFP91 UBR5 PDCD6IP PRIM2 RPL32 METTL16 GLYAT HOOK2 SLC61A1 TMEM14A E2F7 GPRIN1 CDPF1 OXR1 NECAP2 DDX18 SPC24 EFTUD2 SPECC1

Set: AB-71-NB55_0.1uM
Dose=0.1uM, 4-[4-(4-Fluoro-phenyl)-5-pyridin-4-yl-oxazol-2-yl]-1-methyl-piperidin-4-ol, TNF-alpha Release Inhibitors;p38 MAPK Inhibitors targeting MAPK14 (Novartis, 9819930)
Link: https://pubchem.ncbi.nlm.nih.gov/compound/9819930
